# CIP2A

Organism: Homo sapiens
Source: Harmonizome dataset LINCS L1000 CMAP CRISPR Knockout Consensus Signatures
Set type: gene perturbation
Association: gene-gene associations by differential expression of gene A following perturbation of gene B
Measurement: gene expression by L1000 assay

Increased expression (249):
MX1, POSTN, XIC, JPT2, IFI27, MGLL, BCHE, GLDC, IFI6, MGP, MATN2, ADGRG2, RAMP1, APOD, CHRDL1, SPON2, TGFBR3, PELI1, MICAL1, DAPK1, PBX3, SCGB2A2, PCSK5, NFATC3, ISG15,
IFI44L, HAL, NID1, ARID4A, COL6A3, TPBG, PHLDA1, FKBP9, CXCL14, IGFBP4, CLEC11A, MX2, SMC1A, FBP1, IER5, PIR, CSRP1, SCUBE2, CYP4B1, MMP19, MMP1, NOTCH2NLA, COL21A1, ISLR, REX1BD,
INAVA, ADGRL2, TUBB2B, UBR4, COL3A1, PLAAT3, COL1A1, GOLGA8H, ANPEP, TXLNA, THBS1, PLXNA1, ANK2, MLPH, DUSP5, OLFML3, AHR, DEGS1, PLIN2, CPM, SYNM, PTN, TTC39A, NFIB, SPRED2,
C7, XAF1, FADS1, RHBDF1, AKAP12, MPDZ, PROM1, ETV5, CTSD, RBPMS, COL14A1, FGL1, RGL1, NPIPB3, ACADVL, AZGP1, FAR2, LAMP5, TSPYL5, TNS1, CDH1, ASS1, FN1, PCDH17, GPX7,
IL11RA, ADGRF5, ITGA4, FSCN1, HOMER3, ABCG2, AHNAK, ICAM2, SMS, CD93, HMG20B, AGRN, ISYNA1, RUFY2, RCBTB2, BAHCC1, ZNF423, NSG1, SASH1, LAMP1, TWIST1, COL1A2, HOXC10, KRT2, DKFZP586I1420,
DPYSL2, SETBP1, BARD1, OAS3, LY6E, LRRFIP1, S100A11, MDK, ADIRF, AHNAK2, DAAM1, ZNF331, PTPRN2, LPCAT1, KDM6A, GSDME, LSM5, BST2, EDNRB, SLIT2, CCL4, HCLS1, ALDH1A3, RGS4, KLF10,
ACSL1, BGN, NPIPA1, SLC20A1, CDC42EP3, VEGFA, CARD10, CEP15, STK10, ZNF586, ANO1, PIPOX, MAST4, ANKRD11, FGFR1, GPR137B, NCALD, ABCA5, DYNLL1, MAOB, NES, PLAT, SDC3, EOGT, TPPP3,
PBLD, OAS1, THBS4, NID2, LAMB1, LYN, ZBTB20, SCGB1D2, MAFB, IRF7, ABCA3, AP2A2, TNS3, DMD, SRPX, NAV2, IFI44, TAOK3, ZNF432, TNFRSF10B, IGF1, KLF6, GAREM1, STS, LORICRIN,
LDB2, RORA, DLG5, ADCY9, SPRY2, SERPINA5, IGF1R, RUNX3, LAMA2, IRAK1, MSN, ALOX15B, ANXA9, COL16A1, TMEM164, AMIGO2, CES1, ZNF706, JMJD6, NOTCH3, PTEN, THY1, MT1E, NPY1R, STARD13,
NR2F6, UPP1, FBLN1, WDR59, SMTN, ARHGEF7, QPRT, CDH2, PKD1P1, CELF2, MICALL2, SPINK1, PLCB3, EMP2, FRZB, GAS2, MXRA5, HERC5, PHKA2, NOTCH1, WBP4, CAV1, WDTC1, PLCE1

Decreased expression (250):
MAP7, GNAS, LTF, GRIA2, CPE, CA2, HBB, S100A8, ID1, RAD23B, DCK, ADM, RCN2, GALNT3, PEA15, CSTA, CHPT1, MAP3K5, PCSK1, SGK1, TPD52L1, NRGN, MAT2B, SPRR3, CLU,
PAK1, HMGCS2, FCER1A, IFRD2, JCHAIN, NDFIP1, SPTSSA, HACD1, KRT13, RPS5, TMEM158, ARNT2, NMU, MPO, CST3, TFF1, CXCL10, CD27, ACTB, ODC1, BCL11A, PITX1, CIAO3, ID3, CCNA2,
EIF5A, RNF167, TAF15, SCARB2, CXCL9, TIMM22, DUOX2, TSPAN6, GALNT7, RRS1, TCL1A, CNTN1, NDUFB5, PDP1, ESRP1, IL18, ANXA3, HHEX, ITGB6, FGFR3, MS4A3, S100A7, IKBKE, PLA2G4A, PAX6,
CXCL11, FOLR1, SELENOT, APOBEC3B, PDIA3, CAPZA2, COX7A2L, GALNT12, MARCKS, ASNS, TGFBR2, CSRP3, CAMK2N1, SNX5, DNAJA3, GFAP, ASF1A, PLOD2, SNX3, IDO1, MMP12, S100A9, NSA2, SOD2, CNN2,
PSMB3, HDDC2, RHOB, ADAMDEC1, PI3, EHF, UBE2E1, SST, SLC35A3, CHKB, PHACTR2, RPL14, HEBP2, KRT6A, CLIC3, GLUL, LOX, PIP5K1A, ALDH3A1, PDE8B, MRPL42, DUT, JUNB, CD55, PRELID3B,
ORC1, HBD, BMP7, CEMIP, FAM162A, TMEM165, FOXF2, CDK2AP1, EVI2A, CYBRD1, PRMT1, GSTO1, PDAP1, SPINK4, BLNK, CPA3, DLST, CHI3L1, EPHA1, PSMD6, SPCS1, HK2, SRP9, ERH, CPVL,
KRCC1, CD40, BEX3, GLRX5, VBP1, DAZAP2, ARF4, ADI1, SKIC8, MNDA, GZMB, STXBP2, PAICS, MAX, GPM6A, ATP5F1C, EAPP, TMEM14B, LYL1, QDPR, CALB2, NTS, CLCA1, FPGS, CCT4,
OTULINL, ALDH1A1, GPR37, ABHD10, RPA2, OLFM4, BEX4, ANXA1, GARS1, NUP37, CLCN3, SLC6A8, BPI, DHCR7, AKR1B10, PRKACB, CRLF1, CST7, PSAP, COMMD10, RFC5, PSMC3, FOXG1, PCLAF, KDELR2,
SET, ARHGAP44, CCNG1, RSU1, UBE2N, GRK2, PKM, CEACAM8, NUSAP1, APEX1, ANP32A, PADI4, PDCD10, MBD2, CLDN7, RSL24D1, NCOA4, ALDOA, ACYP2, MRPS18B, ETFA, MBOAT2, POLB, SLC25A4, SMAD4,
NDUFS4, EEF1E1, UGT2B17, AP1S1, SPRR1B, CAPZB, TMEM243, KRT6B, MRPL40, AHSP, PGD, SERPINE2, FAM216A, EXOSC4, FARSA, KRT5, TPSAB1, TUBB2A, CYB5R4, TLE5, MYL6B, SLC2A5, RBX1, SOX9, IFITM3

Link: https://ncbi.nlm.nih.gov/gene/57650
